# MYC OE U2OS HUMAN GSE66789 RNASEQ UP

Organism: Homo sapiens
Source: ChEA3 benchmark signatures
Content: genes that go up after a single transcription factor is knocked out, knocked down or overexpressed (GEO study)

Genes (217):
LAMC1, IFI16, CKAP2L, SLC12A7, TUBA1A, DDX5, UTRN, CNN3, VPS13C, HNRNPAB, EGR1, TTYH3, KRT18, TPM1, TTC3, PXDN, SPARC, COL6A3, CTSB, RNF213, ETS1, MAT2A, LGALS1, THBS1, MCL1,
ZNF638, MRC2, FUS, TRIO, HSP90B1, ANXA1, ADAM9, ANXA2, MT-CO1, ITGA3, NASP, ECT2, MYH9, HSPB1, TBC1D23, SRRM2, RPL41, CD59, MSN, DHRS2, DYNC1H1, LGALS3BP, HPS4, USP34, SEC61A1,
AHNAK, ENAH, TLN1, CHD4, FLNA, LAMB3, RAD21, TOP2A, AMIGO2, POLR2A, CLOCK, CD109, NNT, ARHGAP29, NUCKS1, FN1, PLXNB2, VMP1, NOL3, ACTN1, ATP1A1, PJA2, IQGAP1, TPR, HNRNPR,
NIPBL, SUPV3L1, IGF1R, TMSB4X, MTUS1, HNRNPU, AGRN, FRMD6, LMNB1, HAPLN1, SMC2, EFR3A, TAOK1, ALCAM, KIF5B, SMC1A, MT-ND1, PPIAP22, DNAJC13, PMEPA1, HSPA5, SYNE1, MED13, CDC50A, TNNT1,
PRKAR1A, INHBA, CD63, ARHGAP11A, COL6A2, ITGB5, GRN, ATAD2, FOSL1, KIF23, MT-ND5, MYC, UBA1, BHLHE40, MYLK, DEK, VIM, VCL, HUWE1, SYNE2, GANAB, MT-ND6, IL6ST, SERPINH1, SLC20A1,
MT-ND4, CCN2, COL1A1, HNRNPH1, KIF11, CALR, APP, TMBIM6, PHLDB2, EIF1, TMEM123, TRIML2, SMC4, ERBIN, NUMA1, ASPM, TENM3, GALNT18, MACF1, ADAMTS6, L1CAM, RPN2, DST, ABL2, ERRFI1,
HNRNPA1, ATRX, BIRC3, CALM2, IER2, TM9SF3, RRBP1, TM4SF1, ADAM10, ITGB1, PDIA3, GOLGB1, TGFBI, MMP14, CANX, GLG1, PLEC, ACTB, CENPE, HNRNPA2B1, SEPTIN7, MMP2, BLOC1S6, SPTBN1, ZBTB38,
SON, GPC1, TUBB2A, LOXL4, ANLN, DERL1, BRD2, SOX9, SP3, PARP14, CLTC, CBX5, APLP2, FOSL2, P4HB, IGF2R, TENM2, SFPQ, ITGAV, SEPTIN10, DAG1, RECQL, FURIN, FAT1, CALU,
KLF10, FHL2, TNRC18, ZC3H11A, CCDC14, EIF4B, FAM111B, ANKRD28, MKI67, CLIC4, ETV4, COL12A1, EDIL3, CENPF, PDGFRA, MT-ND4L, CTNNB1
